GSE165678_3_v_2_stat5a_human
Homo sapiens, Harmonizome dataset RummaGEO Gene Perturbation Signatures

wt 0 cell line mcf7 stat5a knockdown endogenous rescue wild type (wt) untreated biological replicate rep cells vs prl cell line mcf7 stat5a knockdown endogenous rescue point mutant treated 2 hours biological replicate rep cells (RummaGEO, )

Study: GSE165678
Link: https://rummageo.com/term-search?q=GSE165678
Set type: gene perturbation
Association: gene-gene perturbation associations by differential expression of genes across RNA-seq samples from NCBI GEO
Measurement: gene expression by RNA-seq

Increased expression (13):
AKR1C2 CA4 FRAS1 GNA15 GPNMB MYRIP PCDHB5 PTGER4 SEC16B SOX3 TNNC1 UBE2E2 VTCN1
